Htt-interacting Proteins Identified By Y2H Assay PMID17500595
Homo sapiens, Enrichr library HDSigDB Human 2021

Study: PMID:17500595
Set type: gene signatures collected for Huntington's disease research
Resource: https://www.hdinhd.org/

Genes (102):
- CREBBP (CREB binding lysine acetyltransferase)
- GAPDH (glyceraldehyde-3-phosphate dehydrogenase)
- CUL2 (cullin 2)
- PRMT2 (protein arginine methyltransferase 2)
- PIBF1 (progesterone immunomodulatory binding factor 1)
- ZFYVE19 (zinc finger FYVE-type containing 19)
- ZBTB16 (zinc finger and BTB domain containing 16)
- WBP4 (WW domain binding protein 4)
- MACO1 (macoilin 1)
- MRE11 (MRE11 double strand break repair nuclease)
- TACC1 (transforming acidic coiled-coil containing protein 1)
- PIK3R1 (phosphoinositide-3-kinase regulatory subunit 1)
- BZW2 (basic leucine zipper and W2 domains 2)
- SORBS1 (sorbin and SH3 domain containing 1)
- USP9X (ubiquitin specific peptidase 9 X-linked)
- CUL5 (cullin 5)
- SASH1 (SAM and SH3 domain containing 1)
- PPL (periplakin)
- KLF11 (KLF transcription factor 11)
- ADD3 (adducin 3)
- CLASP1 (cytoplasmic linker associated protein 1)
- CCDC88A (coiled-coil and HOOK domain protein 88A)
- CEP63 (centrosomal protein 63)
- HYPK (huntingtin interacting protein K)
- PRPF40A (pre-mRNA processing factor 40A)
- DNALI1 (dynein axonemal light intermediate chain 1)
- EHMT1 (euchromatic histone lysine methyltransferase 1)
- CTNNB1 (catenin beta 1)
- DOCK9 (dedicator of cytokinesis 9)
- MKRN2 (makorin ring finger protein 2)
- TANK (TRAF family member associated NFKB activator)
- LDOC1 (LDOC1 regulator of NFKB signaling)
- PIK3R2 (phosphoinositide-3-kinase regulatory subunit 2)
- EZR (ezrin)
- SRGAP3 (SLIT-ROBO Rho GTPase activating protein 3)
- OPTN (optineurin)
- SUPT5H (SPT5 homolog, DSIF elongation factor subunit)
- TOGARAM1 (TOG array regulator of axonemal microtubules 1)
- AP2A2 (adaptor related protein complex 2 subunit alpha 2)
- DNAJC11 (DnaJ heat shock protein family (Hsp40) member C11)
- API5 (apoptosis inhibitor 5)
- CHMP4B (charged multivesicular body protein 4B)
- ODF2L (outer dense fiber of sperm tails 2 like)
- HAX1 (HCLS1 associated protein X-1)
- SREBF2 (sterol regulatory element binding transcription factor 2)
- WAC (WW domain containing adaptor with coiled-coil)
- BAZ1A (bromodomain adjacent to zinc finger domain 1A)
- NFKB1 (nuclear factor kappa B subunit 1)
- WDR91 (WD repeat domain 91)
- COPB1 (coat protein complex I subunit beta 1)
- UBAC1 (UBA domain containing 1)
- HIP1 (huntingtin interacting protein 1)
- BAIAP2 (BAR/IMD domain containing adaptor protein 2)
- DNM1 (dynamin 1)
- DYNC1H1 (dynein cytoplasmic 1 heavy chain 1)
- PKM (pyruvate kinase M1/2)
- CHMP4BP1 (charged multivesicular body protein 4B pseudogene 1)
- DOCK11 (dedicator of cytokinesis 11)
- SETD2 (SET domain containing 2, histone lysine methyltransferase)
- DCTN2 (dynactin subunit 2)
- SP3 (Sp3 transcription factor)
- DNAJC21 (DnaJ heat shock protein family (Hsp40) member C21)
- YWHAB (tyrosine 3-monooxygenase/tryptophan 5-monooxygenase activation protein beta)
- RNF40 (ring finger protein 40)
- SRGAP2 (SLIT-ROBO Rho GTPase activating protein 2)
- MEF2D (myocyte enhancer factor 2D)
- MTUS1 (microtubule associated scaffold protein 1)
- SRRT (serrate, RNA effector molecule)
- PPA2 (inorganic pyrophosphatase 2)
- PACSIN1 (protein kinase C and casein kinase substrate in neurons 1)
- APBB2 (amyloid beta precursor protein binding family B member 2)
- SRGAP1 (SLIT-ROBO Rho GTPase activating protein 1)
- GTF3C3 (general transcription factor IIIC subunit 3)
- NUP58 (nucleoporin 58)
- PIK3R3 (phosphoinositide-3-kinase regulatory subunit 3)
- HSPD1 (heat shock protein family D (Hsp60) member 1)
- TSHZ3 (teashirt zinc finger homeobox 3)
- DNAJA3 (DnaJ heat shock protein family (Hsp40) member A3)
- ARHGAP24 (Rho GTPase activating protein 24)
- UBE2K (ubiquitin conjugating enzyme E2 K)
- DNM2 (dynamin 2)
- NCOR1 (nuclear receptor corepressor 1)
- NUB1 (negative regulator of ubiquitin like proteins 1)
- OSTF1 (osteoclast stimulating factor 1)
- DNAJC4 (DnaJ heat shock protein family (Hsp40) member C4)
- PTK6 (protein tyrosine kinase 6)
- KPNA3 (karyopherin subunit alpha 3)
- FNBP4 (formin binding protein 4)
- TRAFD1 (TRAF-type zinc finger domain containing 1)
- FEZ1 (fasciculation and elongation protein zeta 1)
- TCERG1 (transcription elongation regulator 1)
- ZMYND8 (zinc finger MYND-type containing 8)
- NAPB (NSF attachment protein beta)
- PPARG (peroxisome proliferator activated receptor gamma)
- P4HA1 (prolyl 4-hydroxylase subunit alpha 1)
- PSMD4 (proteasome 26S subunit ubiquitin receptor, non-ATPase 4)
- JAKMIP1 (janus kinase and microtubule interacting protein 1)
- RNF20 (ring finger protein 20)
- ARHGAP25 (Rho GTPase activating protein 25)
- TXNDC11 (thioredoxin domain containing 11)
- MED15 (mediator complex subunit 15)
- ZNF655 (zinc finger protein 655)
